Organism: Homo sapiens
Source: Enrichr library RNAseq Automatic GEO Signatures Human
Set type: genes differentially expressed between conditions of a GEO RNA-seq study

Up-regulated or higher (250):
ABCC2, AC006011.4, AC009950.1, AC027682.1, AC068533.7, AC092933.4, AC112198.1, AC129778.2, ACADL, ADAMTS9, ADGB, AL592183.1, ALOX12P2, AMPD3, AP003419.11, APBB3, ATAT1, ATP8B5P, B3GNT7, BCL2L15, BCL6, BMP2, BORCS8-MEF2B, BSCL2, C12orf76,
C16orf89, C19orf48P, C2, C22orf39, CA5B, CATSPER1, CBX5P1, CCDC106, CCDC148, CCDC167, CCDC196, CCDC62, CCDC74B, CDC20B, CDCA4P1, CDSN, CENPV, CH17-431G21.1, CHMP4C, CITED2, CKMT2, CLNK, CMC1, CMC2, CNNM2,
COA3, CRYL1, CTC-435M10.3, CTC-487M23.8, CTD-2063L20.1, CTD-3035D6.1, CTSV, CYP2T1P, DCAF4, DCC, DDX51, DHRS4, DISP2, DNAH1, DOCK2, DUS4L, DVL2, EEF1B2P1, EIF1P7, EPC1, ERCC1, ETF1P2, F8A3, FAM20A, FAM221B,
FAM86B1, FAM9A, FARSA, FBXO32, FGFBP3, FRRS1L, GAA, GAD2, GJA9, GNB1L, GPNMB, GPR75-ASB3, GRIK2, GRM4, HFM1, HIGD1B, HLX, HNRNPA1P68, HNRNPCP7, HP, HPX, HSD17B1, HSPD1P11, IFI27, IGFL2,
IGSF6, INAVA, IQCJ-SCHIP1, IRF6, ITGAX, KAZN, KCNG4, KLC3, KLHL21, KRTAP5-11, LA16C-431H6.6, LINC00431, LRRC36, LRRC37A15P, LRRC74B, LSM12P1, MANBAL, MIR9-1HG, MMACHC, MNT, MRO, MS4A3, MTCYBP32, MTRNR2L13, MUC5B,
NEDD9, NKD1, NPIPA3, NPIPB3, NRBF2P5, NRDE2, NUTM2G, OSGEP, OTOA, PAICSP6, PAXBP1, PCDHGB6, PCSK6, PDE10A, PDE7B, PDLIM1P4, PEDS1-UBE2V1, PER2, PHACTR1, PHB1P9, PIEZO2, PIK3R1, PLIN5, PMS2P11, POU2AF1,
PPAN-P2RY11, PPFIBP2, PPIC, PPP1R14BP3, PRELP, PRH1-PRR4, PSMG4, PUF60, PYHIN1, RAB43, RALGPS1, REXO1, RGS13, ROR1, RP11-1212A22.4, RP11-1223D19.2, RP11-15H20.8, RP11-161H23.10, RP11-162P23.2, RP11-209M4.1, RP11-212D19.4, RP11-235E17.2, RP11-270M14.1, RP11-277I20.2, RP11-291L22.9,
RP11-435I10.4, RP11-453E17.3, RP11-462B18.1, RP11-512F24.1, RP11-529K1.3, RP11-56B16.1, RP11-574K11.31, RP11-613H2.1, RP11-624J6.2, RP11-631M6.2, RP11-697N18.3, RP11-717K11.2, RP11-74M13.4, RP11-777F6.3, RP11-864I4.1, RP4-814D15.1, RP5-966M1.7, RPS10-NUDT3, RPS26P21, RUNX1, S1PR5, SCAMP4, SCG3, SCML4, SETP10,
SH3PXD2A, SHISA9, SHOX, SIAH1, SLC2A4, SLC30A3, SLC35H1, SLC3A1, SLC4A10, SMG1P3, SMIM35, SMN1, SOX17, SPACA7, SPDYE6, SPRYD4, ST3GAL3, STAR, STARD13, TBC1D3L, TBC1D8, TCAF1P1, TCAF2, TCAP, TM4SF19,
TMEM156, TMEM161A, TMEM201, TMEM255B, TMEM268, TMPRSS9, TNFSF13, TOP3A, TPRG1, TPRXL, TRIB1, TSSC4, UBALD1, UBE2CP1, UTP25, VGLL3, WDR55, XKR8, ZBTB7C, ZFP42, ZNF20, ZNF496, ZNF596, ZNF662, ZNF709

Down-regulated or lower (250):
ABC7-42418200C9.1, ABCC5, AC006486.9, AC079753.4, AC107983.4, AC240274.1, AFTPH, AGGF1, AGO3, AHDC1, AKAP19, AL513412.1, ANKLE1, ANKRD1, ANKRD37, ANO8, APAF1, APOC1, ARGFXP1, ARHGEF2, ARID3A, ARID4A, ARL2-SNX15, ATF3, ATG4C,
ATRIP, BCKDHA, BCORL1, BEND6, BEND7, BIVM-ERCC5, BMS1P11, BNIP3P37, C10orf88, C18orf54, CABLES1, CADPS, CCDC93, CDADC1, CEP20, CEP97, CH17-258A22.4, CH17-296N19.1, CH17-472G23.4, CH17-64J14.4, CH507-42P11.8, CIDEB, CKS2, CLIP3, COL3A1,
COL4A4, CPEB2, CREB1, CSF3, CSRNP2, CTD-2021K4.1, CTD-2192J16.17, CTD-3214H19.4, DCAF10, DCPH1, DHX40P1, DIP2A, DIS3L, DISP1, DLGAP3, DNAH5, DNAJB1, DNAJB4, DSE, EDN1, EEF1A1P13, EIF4ENIF1, ELOA3P, EML5, EPHA2,
ESYT3, FAM227B, FAM43A, FBXL8, FERP1, FLRT2, FLT3LG, GATA2, GCSHP5, GDF15, GOLPH3L, GPR161, GRIN3A, GSTO1, GTF2H2, GULP1, GUSBP9, GXYLT1, HDHD5, HEATR5A, HERC2P2, HIRA, HOMEZ, HOXB8, HSDL1,
ID1, ING1, IRF1, ISY1-RAB43, ITGB1BP1, JADE2, KBTBD7, KDM7A, KIAA1549, KLF10, KSR1, LDHAP2, LHPP, LRCH2, LRRC70, LYPD6, LYSMD3, LYST, MAGED4B, MAP3K1, MAP3K10, MBP, MCL1, MDFIC, MDM2,
MED30, MGA, MINDY2, MTCL2, MTM1, MYBL1, NBPF10, NBPF19, NBPF26, NBPF9, NFKBID, NFYA, NIPA1, NPTX1, NYAP1, PCDHGC5, PDE4B, PELI2, PHF23, PJVK, PLEKHA8, PLEKHO2, PLXNC1, POLR2J4, POLR2M,
PPP1R26, PPP4R2, PRDM14, PSMC1P1, PTK2B, RALGAPA1, RARB, RASSF9, RBM12B, RBM7, RNF145, RNF146, RNF214, RP11-123K3.4, RP11-124L9.6, RP11-12J10.3, RP11-192N10.2, RP11-22B23.2, RP11-321N4.5, RP11-411B6.6, RP11-468E2.1, RP11-478C1.8, RP11-478C6.6, RP11-561B11.2, RP11-599J14.2,
RP11-613M10.9, RP11-618P13.1, RP11-718B12.5, RP13-33H18.1, RPL13AP5, RPS4XP6, RPSAP14, RSBN1, SAMD9L, SARM1, SCAMP1, SEC16B, SEPTIN3, SEPTIN7P7, SERTAD3, SESN3, SGO2, SHOC1, SKIL, SLC15A2, SLC39A10, SMARCA1, SOCS4, SORCS2, SOX7,
SPDYE2, SPRY4, STK38, STRN3, SYNJ2BP-COX16, TBC1D3K, TBCCD1, TG, TLDC2, TOB2, TOP2A, TRIM23, TRIM38, TRIP11, TSC22D3, TUBA8, TUFT1, TVP23C-CDRT4, TYR, UBE2T, UBN2, UBR2, URAHP, USO1, USPL1,
VPS50, WNT2B, ZBTB40, ZBTB7B, ZBTB9, ZC2HC1A, ZFHX2, ZFP14, ZFP36L1, ZFP37, ZIK1, ZMYM1, ZMYM2, ZNF182, ZNF232, ZNF248, ZNF280B, ZNF33B, ZNF449, ZNF518B, ZNF570, ZNF583, ZNF625-ZNF20, ZNF846, ZSCAN20

Gene list: Pro-Angiogenic Ginsenoside Rh1 Leakage GSE116121 2
Study: GSE116121
